# CPC008 A375 24H-ncgc00182390-01-10.0

Organism: Homo sapiens
Source: Enrichr library LINCS L1000 Chem Pert
Set type: genes differentially expressed after treatment with a drug or compound
Resource: https://clue.io/

Up-regulated or higher (65):
- FOXC2 (forkhead box C2)
- ZNF148 (zinc finger protein 148)
- TAF1A (TATA-box binding protein associated factor, RNA polymerase I subunit A)
- CCL25 (C-C motif chemokine ligand 25)
- ERLIN1 (ER lipid raft associated 1)
- MAPRE3 (microtubule associated protein RP/EB family member 3)
- CBLL1 (Cbl proto-oncogene like 1)
- CLCC1 (chloride channel CLIC like 1)
- DBH (dopamine beta-hydroxylase)
- APOE (apolipoprotein E)
- KAT8 (lysine acetyltransferase 8)
- ARAP2 (ArfGAP with RhoGAP domain, ankyrin repeat and PH domain 2)
- TP53 (tumor protein p53)
- RUVBL1 (RuvB like AAA ATPase 1)
- DSP (desmoplakin)
- EI24 (EI24 autophagy associated transmembrane protein)
- CYP2C9 (cytochrome P450 family 2 subfamily C member 9)
- NUDT7 (nudix hydrolase 7)
- CDC45 (cell division cycle 45)
- ELK4 (ETS transcription factor ELK4)
- CCND2 (cyclin D2)
- ABCA6 (ATP binding cassette subfamily A member 6)
- NR0B2 (nuclear receptor subfamily 0 group B member 2)
- ODR4 (odr-4 GPCR localization factor homolog)
- GNL3L (G protein nucleolar 3 like)
- LAP3 (leucine aminopeptidase 3)
- ATP2A3 (ATPase sarcoplasmic/endoplasmic reticulum Ca2+ transporting 3)
- ADCY2 (adenylate cyclase 2)
- CAMKK2 (calcium/calmodulin dependent protein kinase kinase 2)
- HSD17B11 (hydroxysteroid 17-beta dehydrogenase 11)
- NT5C (5', 3'-nucleotidase, cytosolic)
- MAGI1 (membrane associated guanylate kinase, WW and PDZ domain containing 1)
- NOSIP (nitric oxide synthase interacting protein)
- SMC1A (structural maintenance of chromosomes 1A)
- KRT5 (keratin 5)
- TSKU (tsukushi, small leucine rich proteoglycan)
- ATP1A1 (ATPase Na+/K+ transporting subunit alpha 1)
- WASHC3 (WASH complex subunit 3)
- ALG12 (ALG12 alpha-1,6-mannosyltransferase)
- SYNE2 (spectrin repeat containing nuclear envelope protein 2)
- PTK2B (protein tyrosine kinase 2 beta)
- P4HA2 (prolyl 4-hydroxylase subunit alpha 2)
- HNF4A (hepatocyte nuclear factor 4 alpha)
- TCERG1 (transcription elongation regulator 1)
- ABCA5 (ATP binding cassette subfamily A member 5)
- FBXW10B (F-box and WD repeat domain containing 10B)
- FSD1 (fibronectin type III and SPRY domain containing 1)
- AURKB (aurora kinase B)
- HLA-DMB (major histocompatibility complex, class II, DM beta)
- MYG1 (MYG1 exonuclease)
- DUSP22 (dual specificity phosphatase 22)
- UTP14A (UTP14A small subunit processome component)
- CEBPD (CCAAT enhancer binding protein delta)
- CLDN7 (claudin 7)
- CAPRIN1 (cell cycle associated protein 1)
- CFLAR (CASP8 and FADD like apoptosis regulator)
- RAD50 (RAD50 double strand break repair protein)
- COLQ (collagen like tail subunit of asymmetric acetylcholinesterase)
- SASH3 (SAM and SH3 domain containing 3)
- CMC2 (C-X9-C motif containing 2)
- CNTNAP2 (contactin associated protein 2)
- ABR (ABR activator of RhoGEF and GTPase)
- SLC35A3 (solute carrier family 35 member A3)
- MPIG6B (megakaryocyte and platelet inhibitory receptor G6b)
- CYP3A43 (cytochrome P450 family 3 subfamily A member 43)

Down-regulated or lower (133):
AASDHPPT, ABCE1, ABCG4, ACOX1, ACRV1, ADD3, ADGRB3, AGL, AKAP6, ANAPC5, ANO10, AP1M2, APC2, APRT, ASB1, ASB4, ASPH, ASTN1, ATP2A3, ATP5MG, ATP6V0E1, ATP6V1D, ATP9A, BCLAF1, BOP1,
C14orf93, CACNG2, CALM1, CAPNS1, CAPRIN1, CASQ2, CCL18, CCL5, CCNC, CD163, CD24, CD27, CD55, CD7, CDC14A, CDC14B, CDK10, CDK7, CEP85, CES3, CLPP, COLGALT2, COPE, COPS7B, CPNE6,
CRB1, CREBBP, DAXX, DDR2, DLX4, DNAH17, DNAJC22, DNAJC6, DPF2, DSN1, DYNLL1, EBP, ECEL1, EGFR, EHMT1, ELAVL4, ENOPH1, EPB41L1, EPHA3, ETAA1, FAM149A, FAM53B, FGFR4, FZD7, GFI1B,
GOLGA4, GPLD1, GRIP2, HSPA1A, HSPG2, IDH1, IDH2, IDH3G, IFT122, INO80B, IQCH, ITCH, KCND3, KCNN2, KERA, KPNA6, LHCGR, LPCAT4, LSR, MAP3K12, MBNL1, NDUFS3, NPM1, NPRL3, NR2E3,
NRF1, NRXN2, NUMA1, OR10J1, OR2W1, OSBPL7, OXCT1, PGRMC1, PLK1, POU4F3, PPID, PPP1R7, PRDM2, PREPL, PRLH, PSD4, PSORS1C2, PTGDR, PTPN1, PVALB, PVR, RAI14, RALGDS, RPL23AP7, SMYD3,
STAT5B, TBC1D31, TCEA2, TOR1A, WASF3, ZNF821, ZNF83, ZNF862
